Organism: Homo sapiens
Source: KnockTF
Method: differential expression after knockdown or knockout of a transcription factor or cofactor; direction is not given

Most changed genes, in the source's order (500):
TAFA2, NCAM1, SLC16A12, CFP, FLT1, GOLGA6A, RAB3C, MAP2, ZFHX4, COL25A1, RFPL4A, CYRIA, TNFRSF6B, CIITA, FLNC, PNMA2, MUC5B, RBM11, BTNL9, SEMA3C, PSORS1C1, SLC1A3, SLC7A8, SLC8A2, KCNH3,
SYTL5, GPR61, PRKX, HECW2, TRPM2, TNFSF15, VEGFD, BMP6, LCN8, PRDM6, KLF2, RNF150, S1PR4, DPYSL3, FBXW10B, KEL, TNC, MEFV, ADAMTS17, HYDIN, ALPL, TTC24, CARD16, PDE8B, RBM20,
MGC16275, IL15, GRIN1, ACTN2, RNF112, EML5, NIBAN3, NAALADL2, SLC17A8, CTNND2, SYCP2, LOC100133920, C9orf153, TG, ENTPD1, FADS6, FUZ, SLC45A2, MRAP, HS3ST3A1, PSD2, ADAMTSL3, SERPINA12, NKAIN2, ZNF521,
TRIM31, DNMT3L, NOXO1, ENOX1, DLX3, FFAR2, ADCY10, CHD5, OR2A20P, ARHGAP4, ARHGEF10, FNDC11, OTOA, FOXH1, SLC25A34, SAMD12, BHLHA15, CNTD1, HLA-DPA1, SYCE1L, SLC26A8, ESRP1, IGFBP5, PI15, FHAD1,
GABRA2, CLEC18C, GGT6, LRRK2, LEKR1, RHCE, CD8B, EPSTI1, P4HTM, ACTA1, BACH2, EPB41L3, TRIM9, PPP1R1B, EMB, ARHGEF33, NPPB, CRISPLD1, FAM167B, MAMLD1, ATP2A3, PAGE4, TMEM232, WIPF3, ABCA12,
NRSN1, SLC16A9, RCAN2, NHS, NOXA1, SLC35F1, SFMBT2, FLJ16779, GEM, P2RY6, LOC100288570, SPOCK1, TMEM121, FA2H, CLDN14, DRC3, BHLHE41, HMGCS2, COL17A1, TLX1, PHLDA2, IFI27, RASL10A, NKX3-2, TSLP,
FSIP1, TIAM1, LGI3, COL3A1, CD52, ZNF320, GPD2, EGF, ENKUR, ANKK1, HOXC9, CRIPTO, CSF3, RAB34, ANKRD6, RETREG1, MDH1B, AMOTL1, RAPSN, GRIP1, TMEM190, SYT13, HOXA11, MYO3B, FYB1,
CACNA1F, KLC3, EXPH5, FGF1, ELOVL4, BCL11A, NFATC1, MICAL2, SHROOM3, REM2, SLC24A4, MYO1F, PXDNL, BEND6, SVEP1, NHLH1, CCBE1, AKR1C4, SNORA22, PEDS1-UBE2V1, ZDHHC19, TBC1D30, SATB1, CDHR1, RAB25,
TSPAN5, ATP8A2, TDH, INSL3, GARIN5B, SLC67A1-AS, KRT20, COL4A2, UGT3A2, NGFR, MSMB, CHI3L1, WLS, CSMD3, LRP2, MECOM, GJA3, TRERF1, DUOXA1, FAM171B, ANO4, CABP1, SHOX2, SAMD11, MRAP2,
FBXO24, SEL1L3, TMEM200A, TCEAL7, CCDC74A, VANGL2, WNT8B, MYO15A, PLP1, GDF1, PXT1, LHFPL5, SPDYC, TSSK4, RFTN1, HLA-DOA, HBA1, CYTH4, EXOC3L2, DAAM2, DGCR6, KRT12, PSG1, IP6K3, PCSK1N,
SLC10A6, TCF24, LIME1, MYO1G, PBX1, SPNS3, PALM2AKAP2, CLDND2, UFSP1, POLR2J2, BCL2A1, LAG3, MSN, SYTL4, TNFSF13B, SELPLG, MAK, C10orf95, PMEPA1, SACK1C, PRKCG, KCNC1, PKDREJ, PLCB2, HTR7,
OBSCN, BEST1, KCNAB1, SH3RF3, TMEM151A, SSC5D, TDRD6, HEPHL1, KLRC4, DNAH2, PARVB, HRCT1, DISP3, FOXD4L5, PCDHA9, RTL1, ODAD1, ESPNP, H2BC17, IQSEC2, TEX15, TMOD1, NCKAP5, TMSB4X, PRSS22,
CA2, CLEC10A, RGPD1, LRRC2, F12, ANGPT2, COPZ2, GLRB, SLC1A7, HGFAC, PRF1, IKZF2, STARD8, NHERF4, KLHL35, YPEL4, ANGPTL1, ZNF648, CNN1, ATPAF1, SNAI2, GNAO1, DPYS, DAND5, ZNF595,
SYS1-DBNDD2, ZNF618, SLC16A7, RPPH1, CD79A, FZD9, MAP6D1, CYP24A1, ANOS1, CYP26A1, HEATR4, ACTN3, CTSO, KLKB1, SPP1, NXPH4, HOXD1, SCNN1D, CCND2, GRIN3B, LRRC49, ALDH3A1, UGT1A6, STAG3, PRKAR2B,
CNTN1, KCNH4, SPEF1, RASL12, SLC1A1, COL12A1, COL21A1, CD93, LIN28A, SCN2B, PARP8, FRMD1, FGF19, B4GALNT2, WNT10B, CDK5R2, ZNF467, H2BC18, AQP1, PCDHGA3, AQP3, PLA2G2A, MMEL1, ARL4C, HSPA2,
CDCP1, LYNX1, GPT, ZNF488, IFITM1, KRTAP3-1, MUC13, RFPL2, ARHGAP8, DNAH5, GNG12, LRRC36, SLC38A8, KRTAP5-9, SHROOM4, LINC02880, SAXO5, ABCA4, DBIL5P, CASKIN1, RPH3A, KLHL4, ZNF837, DPEP2, KCND3,
DNAH12, LOC441666, AKR1B15, GULP1, ZNF782, CXCR4, KRT37, ITIH4, NR1I3, MYH7B, PRM1, SNORA71B, SCARF1, NPW, MT1G, TNFSF14, APOLD1, EYS, NAV3, TRIM7, NR3C2, NTN1, HCN2, ADCY4, CFAP184,
FUT2, CFAP65, SELL, CLEC18B, CYP8B1, H3C2, H3C7, RHPN1, ANKRD53, CACNA1D, SRPK3, PRR22, LRRC8C-DT, SESN3, SDCBP2, FCRLB, MMP1, SLC26A4, HTR1D, RPL21P28, CPA4, MYLK4, ETS1, GSTM1, SLC11A1,
A1BG, NRN1L, IFITM4P, PLCH2, MSLN, ALDH1A2, SCAND1, GPD1, NOVA1, CCDC85B, CYP39A1, ST8SIA5, MTMR11, TIE1, SRI, TLR1, SLC13A3, LAMC2, MOXD1, CCL22, PRPH2, DNAH7, PACSIN1, MYO18B, MDFIC,
IRF4, SCUBE3, INA, KIAA1755, CD226, NR4A2, JAM2, FGD5, RSPH10B, GOLGA7B, PWWP3B, PKD1L1, NPHS1, MATN1, CD300A, KCTD19, LINGO1, SYNPO2, CTSF, HIC1, THBD, NKPD1, AQP12B, SERPINB2, GABBR1

Perturbed factor: YBX3 (DataSet_02_98)
